Organism: Homo sapiens
Source: CM4AI KOLF21J CRISPRi Gene Perturbation Atlas, Harmonizome

Up-regulated genes (282):
RPS8, MYH4, TUBA4A, CCDC74A, CEP295NL, VCX3B, GPR149, TAS2R50, F2, PITX3, LRRC19, FAAP20, H2AC15, RBP4, DRG2, INA, ADGRG3, THPO, NME2, EMILIN1, IGLON5, DPPA3, COL19A1, SSNA1, PPP1R36,
MRTO4, RAB33B, RPS6, SPMIP10, PCDH7, CCDC177, PRR16, GRHPR, C7orf25, POPDC2, LHX1, CYP27A1, MFN2, SLC47A1, SLC39A4, ZNF285, RNPC3, SPATA4, EGR3, G0S2, MID1, HDAC3, MARCHF4, POLR2M, RPL19,
SLC22A16, PRTN3, GRPEL2, KRTAP13-4, CIMIP5, DIAPH2, KCNN4, ISM2, RAD51AP2, GPR151, PLN, RUFY4, RASAL3, CLEC19A, OLFM2, APOBEC3F, ERFE, C5AR2, CD5, IL16, CYP2C19, RRP8, DYNC1I1, TFCP2, ARFGEF3,
GSTO1, DCAF12L1, EMX1, CFAP298, PCDHB12, CDK15, DUSP29, ZNF575, CCN6, TMSB10, MFHAS1, HAO2, NTN5, SH3TC2, KIF11, HBP1, BAAT, PHOX2A, CATSPERD, HMGN5, B3GNT9, CLDN1, CYP26C1, FUT5, DIPK2B,
ARHGAP36, CFAP47, SKAP1, SDHAF2, UTS2, KDELR1, SLC9A2, AGT, SOX14, VTN, RFC2, COXFA4, GRIN3A, USP26, BMP3, GBX1, TGM6, HHLA2, GPR179, RPS3, C8orf74, LYZL1, MUC16, PLCB4, PSMC1,
NUDT18, COX20, RNASEH2A, OR52H1, UCP3, HSPA6, DTHD1, ASB14, GOLGA6B, TNFSF13, SNCA, NPIPB9, RGL3, ZAP70, APEX1, PSMB5, TDRD6, FANK1, GPRC5A, RPS7, POLD3, SNX33, HPGD, NR1I2, PATE2,
LRRC43, SUPT4H1, NTMT2, GALR3, MED19, PRDM15, XRCC4, SAXO5, GBP1, GLYATL2, PTPN9, GAL3ST3, CCDC74B, SLC27A6, AKR7A3, NUP43, ANKRD53, IRGM, GABRD, ZNF804A, GABRA2, ARHGEF38, PTGER2, CCBE1, SPMIP6,
LINGO3, KLRF1, KCNT2, ITGA11, LMO1, LYL1, TOM1L2, NCR3, SCARF1, AGBL4, APELA, CHL1, ZNF804B, EPHA6, TMEM82, TNMD, OR2AT4, LRRC4C, RUSF1, PADI3, NCBP2AS2, ACTA2, NOC2L, SLCO2B1, WFDC13,
TMEM50A, FBLN5, CLIC5, UNC45B, SNRNP27, USP35, MYLK3, PBX3, ARL14EPL, CAMK2B, ZGPAT, ZNF823, SELENOH, CENPVL3, SMN2, OR52E5, SERPINB4, H2AZ1, CLCNKB, RB1, ERG, IYD, UBXN10, PEX5L, CTF1,
OR52A1, DKK2, PRSS55, BTD, FOXD1, LMX1B, CD38, RPS14, ZFP3, RPS2, NHLRC4, MAGEB17, CORO6, ATP6V0A4, TOR3A, RPS29, C18orf63, NDUFB10, AKR1C3, RARRES2, GATA4, ZNF844, ZNF12, ZMYND10, C16orf95,
OR51V1, PRICKLE4, FABP5, STMN2, MARCOL, HLF, PCDHGA12, BBS12, CCSER1, EIF1AD, FAM24B, HSF5, EMP1, ATG9B, NTN3, SH3RF2, CLDN16, FGF8, ASGR2, GJA5, ZFP2, ENTR1, IL27RA, ZNF703, PPP1R3B,
RGS9, DLG1, IDUA, PMAIP1, MYMK, CNR1, FTCD

Silenced gene: NSFL1C
